# CPC006 VCAP 24H-BRD-K04853698-10.0

Organism: Homo sapiens
Source: Enrichr library LINCS L1000 Chem Pert
Set type: genes differentially expressed after treatment with a drug or compound
Resource: https://clue.io/

Up-regulated or higher (73):
- AKR1C3 (aldo-keto reductase family 1 member C3)
- ANO2 (anoctamin 2)
- APBA1 (amyloid beta precursor protein binding family A member 1)
- ARHGAP28 (Rho GTPase activating protein 28)
- ARL4A (ARF like GTPase 4A)
- ASAP3 (ArfGAP with SH3 domain, ankyrin repeat and PH domain 3)
- ATP1A1 (ATPase Na+/K+ transporting subunit alpha 1)
- BATF (basic leucine zipper ATF-like transcription factor)
- BRWD1 (bromodomain and WD repeat domain containing 1)
- BZW1 (basic leucine zipper and W2 domains 1)
- C6orf47 (chromosome 6 open reading frame 47)
- CA12 (carbonic anhydrase 12)
- CACYBP (calcyclin binding protein)
- CBFA2T2 (CBFA2/RUNX1 partner transcriptional co-repressor 2)
- CCDC33 (coiled-coil domain containing 33)
- CCDC40 (coiled-coil domain 40 molecular ruler complex subunit)
- CCDC92 (coiled-coil domain containing 92)
- CCL19 (C-C motif chemokine ligand 19)
- CD163 (CD163 molecule)
- CDV3 (CDV3 homolog)
- CENPM (centromere protein M)
- CHRDL1 (chordin like 1)
- CIZ1 (CDKN1A interacting zinc finger protein 1)
- CLCN7 (Cl-/H+ antiporter 7)
- CLTA (clathrin light chain A)
- CMPK1 (cytidine/uridine monophosphate kinase 1)
- COL1A1 (collagen type I alpha 1 chain)
- CRISP1 (cysteine rich secretory protein 1)
- CSNK2A1 (casein kinase 2 alpha 1)
- CUL9 (cullin 9)
- DCP1A (decapping mRNA 1A)
- DCPS (decapping enzyme, scavenger)
- DCUN1D4 (defective in cullin neddylation 1 domain containing 4)
- DDX18 (DEAD-box helicase 18)
- DLGAP4 (DLG associated protein 4)
- DNAJC9 (DnaJ heat shock protein family (Hsp40) member C9)
- DSG2 (desmoglein 2)
- DYRK1B (dual specificity tyrosine phosphorylation regulated kinase 1B)
- EDA2R (ectodysplasin A2 receptor)
- ELAVL2 (ELAV like RNA binding protein 2)
- ENC1 (ectodermal-neural cortex 1)
- EP400 (E1A binding protein p400)
- FOXI1 (forkhead box I1)
- G6PC2 (glucose-6-phosphatase catalytic subunit 2)
- GGA2 (golgi associated, gamma adaptin ear containing, ARF binding protein 2)
- GHRHR (growth hormone releasing hormone receptor)
- GMNN (geminin DNA replication inhibitor)
- GNB5 (G protein subunit beta 5)
- H2AC16 (H2A clustered histone 16)
- HNF4A (hepatocyte nuclear factor 4 alpha)
- IER3IP1 (immediate early response 3 interacting protein 1)
- IFT81 (intraflagellar transport 81)
- IKBKB (inhibitor of nuclear factor kappa B kinase subunit beta)
- ISOC1 (isochorismatase domain containing 1)
- KAT8 (lysine acetyltransferase 8)
- KRT5 (keratin 5)
- KYAT3 (kynurenine aminotransferase 3)
- LDAH (lipid droplet associated hydrolase)
- LHCGR (luteinizing hormone/choriogonadotropin receptor)
- NAXD (NAD(P)HX dehydratase)
- NCK2 (NCK adaptor protein 2)
- NOTCH1 (notch receptor 1)
- NPEPL1 (aminopeptidase like 1)
- OPLAH (5-oxoprolinase, ATP-hydrolysing)
- PLXDC1 (plexin domain containing 1)
- PLXNA1 (plexin A1)
- PPP1R7 (protein phosphatase 1 regulatory subunit 7)
- PYY (peptide YY)
- SCRN1 (secernin 1)
- STXBP1 (syntaxin binding protein 1)
- SYK (spleen associated tyrosine kinase)
- TCEA2 (transcription elongation factor A2)
- XBP1 (X-box binding protein 1)

Down-regulated or lower (36):
- ACOT9 (acyl-CoA thioesterase 9)
- ACTB (actin beta)
- ADCY2 (adenylate cyclase 2)
- AFF1 (ALF transcription elongation factor 1)
- AGK (acylglycerol kinase)
- AHCYL2 (adenosylhomocysteinase like 2)
- AKT1 (AKT serine/threonine kinase 1)
- ALDH6A1 (aldehyde dehydrogenase 6 family member A1)
- APEH (acylaminoacyl-peptide hydrolase)
- ATP2C1 (ATPase secretory pathway Ca2+ transporting 1)
- BAZ2A (bromodomain adjacent to zinc finger domain 2A)
- BRF2 (BRF2 general transcription factor IIIB subunit)
- CCDC144A (coiled-coil domain containing 144A)
- CDKN2D (cyclin dependent kinase inhibitor 2D)
- CEP135 (centrosomal protein 135)
- CETN3 (centrin 3)
- CHRNA4 (cholinergic receptor nicotinic alpha 4 subunit)
- CLEC7A (C-type lectin domain containing 7A)
- CTSZ (cathepsin Z)
- DCAF16 (DDB1 and CUL4 associated factor 16)
- FKBP1A (FKBP prolyl isomerase 1A)
- FZD1 (frizzled class receptor 1)
- GNL3L (G protein nucleolar 3 like)
- GTF2E2 (general transcription factor IIE subunit 2)
- HFE (homeostatic iron regulator)
- KLHL35 (kelch like family member 35)
- LEPR (leptin receptor)
- NPR2 (natriuretic peptide receptor 2)
- PAK4 (p21 (RAC1) activated kinase 4)
- PIGB (phosphatidylinositol glycan anchor biosynthesis class B)
- PLS1 (plastin 1)
- PPIC (peptidylprolyl isomerase C)
- SKIC2 (SKI2 subunit of superkiller complex)
- SMARCA4 (SWI/SNF related BAF chromatin remodeling complex subunit ATPase 4)
- WASHC3 (WASH complex subunit 3)
- ZNF10 (zinc finger protein 10)
